# CRCGN014_HEPG2_24H:H19

Organism: Homo sapiens
Source: Harmonizome dataset Carcinogenome Chemical Perturbation Carcinogenicity Signatures
Set type: small molecule perturbation
Association: gene-small molecule perturbation associations by differential expression of gene following small molecule perturbation
Measurement: gene expression by L1000 assay

mepyramine 39.6 um perturbation at 24 h in HEPG2 (Carcinogenome)

Increased expression (23):
MAP7, AGL, SNAP25, UBQLN2, PPARG, RPP38, CLPX, PIP4K2B, CHN1, DCUN1D4, GATA3, DIPK1A, FZD7, DENND2D, FAIM, CHAC1, DMTF1, BPHL, HERC6, CEP57, MAP3K5, ACYP1, PLSCR1

Decreased expression (23):
IARS2 LDHD ZNF586 CCNB2 DNM1L TLCD3A TP53BP2 TRIB3 RGS2 UGDH EGF TARBP1 MAPK13 ST6GALNAC2 ATF5 SNX11 TES C5 OXA1L TXNDC9 TLE1 CHODL GDF15
